Organism: Homo sapiens
Source: Harmonizome dataset LINCS L1000 CMAP CRISPR Knockout Consensus Signatures
Set type: gene perturbation
Association: gene-gene associations by differential expression of gene A following perturbation of gene B
Measurement: gene expression by L1000 assay

Increased expression (249):
SPRED2, MAP7, LTF, SLC5A6, TNC, CEBPA, RAD23B, IGFBP5, TIMM22, SFRP1, CPVL, TMEM158, GLUL, ZBTB18, SPRY2, SPINK2, RNF167, PRKAR2B, TSPAN5, IPO13, PTK2B, SELENOP, MMP9, AZGP1, PADI2,
NDRG2, SLC26A2, FASN, PCP4, PEG3, DEPTOR, CAPG, MYB, LGALS1, FCGBP, BSPRY, PLPP3, TLK2, CD177, PLAAT4, SNCA, IGSF1, MAOA, CHI3L1, DIRAS3, PARM1, PDP1, ANXA6, ZBTB38, CHI3L2,
CPSF4, FIS1, GATAD2A, APLP2, HLA-DQA1, CBX6, GNA11, BEX1, CITED1, MXRA7, TG, CST3, SDC2, SLC26A3, ASRGL1, REPIN1, DACH1, GNAS, TPSAB1, TMT1A, TFF1, DPY19L2P2, BASP1, TFF3, DLK1,
PAK1, PRKACA, FGFR3, CLCA1, EMP3, YKT6, TBC1D9B, LOC283683, DGKZ, RIN2, IKBKE, CTSZ, DPP6, VAV3, SLC2A3, PHACTR2, LMNB2, CLDN8, LSR, BCL11A, TADA3, CALR, NEAT1, GHR, WEE1,
DLD, TIMM17B, PROM1, NOX1, UAP1, PITX3, ECHDC2, NRGN, TLN1, APOC2, CLASRP, ATP6V0E2, CD300A, MFHAS1, TMEM38B, DPM3, EPS8, NBPF10, CCDC47, MYCL, C3, LRBA, CD33, CNTNAP2, AREG,
TLE5, PTPRD, LIMA1, MCF2L, GALNT3, EXPH5, SV2A, PLSCR3, LYN, P2RX5, HEBP2, ARHGAP22, MEX3D, EFHD2, HMGCS2, PDAP1, TAF15, ATP1A1, PIGZ, CAMK2B, USP20, OLFM4, TIMP3, ATP1B2, SVIL,
PAN2, SORL1, H2AX, ANPEP, LGALS3, SLC46A3, NPC2, ANGPT1, TLE2, ARID1A, ARHGAP33, NIBAN1, CLUH, PTTG1, BMP7, PSMD3, EFHD1, CNR1, ZNF274, BEX4, GRIA2, PRRC2A, RNASE3, EML3, APOD,
PLD1, FGR, MAP3K5, NUCKS1, FBN2, RNF43, OLFM1, PDE8B, KCNMB1, ITM2A, PLAT, EDEM3, HIRA, SMURF2, MAGEF1, ADGRL1, CDKN1B, FAAH, NPM3, LSM7, ABCB6, NAMPT, ING3, TGFBR2, ACSL1,
ITGAE, CDH3, AGL, MT3, ACP6, PGAP3, BTBD2, CXCL12, CELP, SORBS2, ATP8B4, BIN2, STEAP3, ADCY1, EML2, ADGRL3, BSG, FBXO41, QTRT1, NTRK2, ZBTB16, AKAP8, NINJ2, EMX2, PIK3R1,
DENND1C, SPRY4, SPINK4, DHFR, DLST, SYPL1, KRT20, MREG, THBS4, TNPO2, ST14, LMNB1, PTMS, RNASE2, RAD21, PILRB, RAB27A, CNTNAP1, ATN1, ASCL1, CLDN3, GBE1, EPHB4, SMYD3

Decreased expression (249):
CHAC1, IFI27, CCN2, TSPAN8, LMCD1, SERPINB9, HSPA1A, GULP1, AHNAK2, ADGRG2, CHST15, COL5A2, ASS1, ANOS1, CFH, CLIC5, CYP4B1, POLDIP2, TM4SF4, MX1, ACKR3, HMGCS1, SELE, KLK10, RRAD,
AQP3, DEFB1, FGFR1, CD93, GJA1, ARPP19, TM4SF1, LYPD1, PSAT1, CRCT1, SERPINB3, EGFL6, JCHAIN, MMP10, SERPINB5, IGFBP1, DCN, AKR1B10, ECM1, IL1R1, F2RL1, HSPA2, MID1IP1, COG7, LUM,
MYRF, FRZB, ISG15, BIRC3, IFI6, EPB41L3, SLC7A11, GPM6B, TNFSF10, CALML5, GATA6, JPT2, FGG, IFIT3, SYNPO, ALDH5A1, HOXB7, KLK11, SST, S100P, IRF7, ELF3, JPT1, CYTIP, COL11A1,
SLC30A1, WDR7, FOXO1, LY6D, PCSK5, KLF10, SLPI, TSPAN3, INHBE, LXN, FLRT3, LAMP3, EZR, STAT3, PTK6, SCEL, ATF4, GCNT3, RARRES2, HSPA6, HSPB8, BGN, PON2, TMPRSS4, FABP5,
LAPTM4B, BICC1, THBS2, ALDH1A3, KRT13, XPNPEP1, DIP2C, HOXB6, TNS3, COL3A1, EGR2, TMEM47, IFIT1, CTH, SULT1C2, KRT1, FUT1, SEMA3B, KLF6, MPDZ, LY96, ALCAM, MFAP4, CYP3A5, GALC,
CSRP2, PPP3CA, ALDH3B1, CXCL5, EIF1, KRT14, CHN1, ACTA1, EPYC, NEDD9, ADO, CPS1, THBS1, MNAT1, MECOM, TMCC1, SERPINB2, ID3, NSG1, SERPINB1, ROBO1, TMEM45A, GNG11, KRT16, INHBA,
HSPH1, HTR2B, SLC39A8, SV2C, CYP1B1, POU2AF1, WIF1, EPHA2, ETS2, SERPINB4, FGB, G0S2, MAGEA3, TPM2, NELL2, ADIRF, PPP1R3C, QKI, GZMA, IGF2BP3, FBXW7, IFI44L, PHACTR4, ITPRID2, TRIM16,
CALB1, AADAC, RABGGTB, PXDN, FABP4, RNASET2, FKBP11, DAPK1, GUSBP3, UBE2E3, SMAD6, DSG1, NRBF2, IFI44, LIF, POU4F1, ADCY7, CDKN1A, LEPROTL1, ADH1B, CCL8, LAMB3, CD55, CARD10, METRN,
KLK8, RTN1, PIR, NVL, GABARAPL2, KLHL41, TCF12, CFI, IFIT5, CDH11, TFRC, MME, ARNT2, SFN, MRPL19, IGF1R, IL15, CCL2, CST6, FAT4, MBNL2, P2RY14, CARHSP1, VNN1, VPREB1,
DNAJA1, EFEMP1, SLAMF7, HSPD1, GIMAP4, ZMAT3, CYB5A, COL5A1, HYAL1, CLEC2D, HAL, EIF2S3, CAV2, CRISP3, PTGIS, COL14A1, IL1R2, CCDC102B, PIK3CD, NCF2, KRT17, ATP9A, ZNF706, HOXD3

Gene set: CD300LF
CD300 molecule-like family member f. This gene encodes a member of the CD300 protein family. Members of this family are cell surface glycoproteins with a single IgV-like extracellular domain, and are involved in the regulation of immune response. The encoded protein is an inhibitory receptor. Alternative splicing results in multiple transcript variants. [provided by RefSeq, Jan 2014] (NCBI Entrez Gene Database, 146722)
Link: https://ncbi.nlm.nih.gov/gene/146722
